SA-1459430
Homo sapiens, Enrichr library LINCS L1000 Chem Pert Consensus Sigs

Set type: genes differentially expressed after treatment with a drug or compound
Resource: https://maayanlab.cloud/sigcom-lincs/#/Download

Up-regulated or higher (248):
A2M, ABAT, ABCA1, ABCG1, ABCG2, ABL1, ACKR3, ADAMDEC1, ADAMTSL3, ADARB1, ADGRG6, ADGRL2, ADGRL3, ADGRL4, ADH1B, ADH1C, AHR, AKAP9, AKR1B10, ANPEP, APOB, ARHGDIB, ARHGEF4, ARHGEF40, ARMCX1,
ASPH, ATP1A2, BACE2, BTG3, C1QA, C1QB, CBS, CCL19, CD14, CD163, CD36, CD52, CD53, CD69, CDH5, CEACAM7, CFD, CHN1, CHP2, CLCA1, CLCA4, CLDN5, COL4A5, COL9A2, COTL1,
CPA3, CRABP1, CRABP2, CSF2RB, CSRP1, CSTA, CTNNA1, CTNND1, CTSZ, CXCL10, CXCL12, CYP2J2, CYP4B1, DCHS1, DCUN1D4, DEFA5, DEFA6, DKC1, DLC1, DLD, DMBT1, DNMT1, DPT, DST, DUSP2,
EDN3, EFHC1, EHD4, ENTPD1, EPB41L3, EPHB2, EPN2, ETF1, F12, FABP1, FABP4, FABP5, FADS2, FAM107A, FCGBP, FEZ1, FGL1, FGL2, FMO3, FOXF1, FPR3, FXYD1, FXYD6, GATA3, GCG,
GCN1, GNAS, GPC3, GPR20, GRWD1, HCLS1, HGF, HIPK1, HLA-DPA1, HLTF, HMGB2, HNRNPA1, IER5, IFRD1, IL11RA, JCHAIN, KANK2, KAT6B, KIT, KRT13, KRT5, LAPTM5, LASP1, LIMK2, LMO2,
LOXL2, LRIG1, LSM5, LTBP1, LXN, LYZ, MAF, MAOA, MARCKS, MCAM, MCF2L, MECOM, MEIS1, MFAP4, MGLL, MPPED2, MRC2, MS4A12, MS4A4A, MS4A6A, MUC2, MUC4, NACC2, NAV2, NEBL,
NES, NFKBIE, NR3C2, NUP153, OLFM4, ORM1, PABPC4, PACRG, PCGF2, PCK1, PDCD4, PDZD2, PEG10, PID1, PIP4K2A, PIP4K2B, PITPNC1, PITX1, PLA2G15, PLA2G2A, PLAT, PLIN2, PLOD2, PLPP3, PON2,
PPOX, PSMB3, PSMD10, PXDC1, RANBP2, RARRES1, RASGRP3, REG1A, REG1B, REG3A, RELN, RGCC, RGS1, RGS5, RNASE6, RNF130, ROBO1, RPIA, RPL10, RTN1, RUNX3, S100A8, S100A9, SAMM50, SAMSN1,
SDC2, SELENBP1, SEMA3F, SERPINA3, SERPING1, SETBP1, SLC24A3, SLC29A1, SLCO2B1, SMAD1, SNRPA1, SNRPD1, SORBS1, SOX11, SPAG6, SPINK4, SPRY1, SRGN, SRP72, SRPX, STAB1, STC1, SYNE2, TAL1, TAOK3,
TFRC, TGFBI, TGM2, TMEM176B, TMEM204, TMEM231, TMEM255A, TMEM51, TNC, TNS3, TPPP3, TUBA1A, TYROBP, UBE2E3, UTP14A, VASH1, VWF, WBP11, WNK1, XPNPEP1, ZBBX, ZG16, ZNF512B

Down-regulated or lower (248):
ABHD17B, ACTA1, ADI1, AGPAT2, AIM2, AKAP7, AMIGO2, ANTXR1, AOC1, APOD, ATP6V1B2, ATP6V1G1, AVIL, BANK1, BCAM, BIN1, BSG, C1GALT1, CALB1, CARHSP1, CASP10, CASP2, CASP4, CAV1, CAV2,
CCK, CCN2, CCN3, CD38, CDC42EP3, CDK2AP2, CDK4, CEACAM5, CEACAM6, CEMIP, CGA, CKS2, CLDN1, CLIC3, CLU, COL10A1, COL5A2, COMP, CPB1, CPM, CRIP1, CRISPLD2, CTSV, CXCL3, CYBA,
CYP27B1, DAPK1, DCLK1, DCN, DDIT3, DEPTOR, DESI2, DHCR7, DMAC2L, DNAJC12, DNTT, DPP4, DPYSL2, EGR3, EIF1AY, EIF5A, ELOVL4, ENC1, ENPP1, EPCAM, EPHA4, EPHX1, EREG, ESRP1, F5,
FAP, FLRT3, FOLR1, FST, GANAB, GAS2, GATA6, GCH1, GDF15, GGPS1, GNA14, GNG4, GPC1, GPR37, GPX2, GPX4, GSTP1, GULP1, HAL, HMG20B, HNRNPL, HOPX, HOXA10, HOXC10, HOXC6,
HPSE, ID4, IFI6, IGF2BP3, IGFBP5, IKZF1, IL15, IMPA2, ITFG1, ITGAE, ITGBL1, KCNE4, KCNJ15, KLK10, KLK11, KLK5, KLK6, KRAS, KRT17, KRT23, LAMP5, LBH, LDLR, LEF1, LGALS3BP,
LPCAT1, LRIF1, LRRC15, LRRC17, LSR, LUM, LY96, MAP7, MEF2C, MME, MMP7, MRPS16, MRPS18B, MYBPC1, NAPA, NEDD9, NEFH, NEU1, NHEJ1, NNMT, NQO2, NR0B1, NRBF2, NREP, NRGN,
NTRK2, NTS, NUDT11, P2RX5, P3H2, PAK1, PCSK1, PCSK6, PDP1, PEG3, PELI2, PERP, PGGHG, PHLDA2, PIP5K1B, PLAAT3, POPDC3, PPA1, PRKCH, PRKCZ, PRPF4, PSAP, PSAT1, PSME1, PTK7,
PTPN2, PTX3, PYGB, QDPR, QPCT, RAB20, RAB40B, RBBP8, RBM47, RETREG1, RGS2, RNASE2, RNF141, RPA3, RPS4Y1, RRAS2, S100A12, S100P, SCGB1D2, SCGB2A1, SCNN1A, SERPINE2, SEZ6L2, SFRP4, SH3TC1,
SH3YL1, SIRT3, SLAMF7, SLC16A1, SLC1A1, SLC34A2, SLC39A14, SLC3A1, SLC47A1, SLC7A11, SLCO3A1, SMYD3, SNAP25, SPIN1, ST6GALNAC5, STAR, STIMATE, STX1A, STX3, SULF1, SYT1, TAGLN, TECR, TES, TESC,
THBS2, TIMP1, TMEM106B, TMEM158, TNFAIP6, TNFRSF12A, TPD52, TREM1, TSFM, TSPAN13, TSPAN31, TSPAN6, TSPAN8, TXNIP, TYRO3, UBE2M, UPP1, VCAM1, VSNL1, VWA8, ZNF124, ZNF551, ZNF586
